cyclophosphamide homo sapiens gpl5104 gse27930 chdir
Homo sapiens, Enrichr library Drug Perturbations from GEO 2014

Study: GSE27930
Set type: genes differentially expressed after treatment with a drug or compound
Resource: http://www.ncbi.nlm.nih.gov/geo/

Up-regulated or higher (267):
ADCYAP1, ADM2, AHR, AKR1C3, ANK2, ANKS6, ARAP1, ARHGEF2, ARHGEF6, ARMC1, ARMC7, ATF4, ATP6V0E2, ATRX, AWAT1, BCL3, BCL6, BCL9L, BCO1, C11orf68, C17orf75, C1GALT1C1, C5orf46, C6orf58, CABLES1,
CAPN15, CBS, CBY2, CDCP1, CEBPA, CEBPB, CEBPD, CHRM4, CHST14, CLIP2, CLN8, CLNK, CNPPD1, CPAMD8, CPNE5, CREB3L2, CRYGN, CRYZL1, CSF1R, CYP1B1, DDIT4, DDR1, DHRS3, DNAI2, DORIP1,
ECHDC2, EDEM2, EEIG1, EPAS1, EPHB1, ERCC5, ESRRA, ETV4, F12, FAAP20, FAM107B, FAM174C, FAM234A, FAM3A, FAM90A1, FBXO6, FCHO2, FCN3, FGF18, FIZ1, FST, FTH1, FUT3, GABARAPL1, GALNT6,
GARIN5A, GARS1, GCNA, GIT1, GM2A, GPR137, GPR37, GPRC5C, GPT2, GPX4, GRB10, GRINA, GSDME, GUCA1B, H1-4, H2BC21, HACD4, HELZ2, HERC3, HIPK2, HMOX1, HYOU1, ID1, IER2, IFIT2,
IFNGR2, IGF2, IL1B, ITGA2, ITGB4, ITGB5, ITLN2, KCNG1, KCNJ2, KDM5B, KHNYN, KRT10, LAMA3, LAMB3, LEPROT, LGALS3BP, LINC01465, LMO4, LRFN3, LRP10, LRRFIP1, LTBR, LYRM4, MAN2C1, MAP1S,
MAP3K5, MARS1, MED24, MID1IP1, MKLN1, MLC1, MLPH, MPRIP, MRPL34, MT1A, MT1X, MT2A, MTMR11, MTSS2, MXD4, MYO18B, NAGK, NCSTN, NFE2L1, NIBAN1, NNMT, NPNT, NPY, NR1D2, NR1H2,
NRBP1, NRP1, NTSR1, NUPR1, OGA, OPRL1, OR10A4, OR2L13, OR4F6, OR4K17, OR5M3, PCK2, PDCD4, PDE9A, PGLS, PHETA1, PHGDH, PHLDA3, PIK3C2G, PLA2G10, PLAU, PLD2, PLEC, PNPLA6, POGLUT1,
PPM1E, PPP1R12C, PRR13, PRSS35, PSAT1, PSENEN, PTGES, PTK7, PYGB, RAB37, RAI14, RAMP3, RBBP6, RDH10, RECQL5, RELB, RHCE, RIPK1, RNASE4, RNASET2, ROMO1, RPL18A, S100P, SERINC2, SH3PXD2A,
SLC1A5, SLC22A23, SLC22A4, SLC24A1, SLC37A1, SLC38A1, SLC38A2, SLC6A9, SLC7A2, SLX4IP, SMG5, SMG6, SMIM14, SNORC, SNTA1, SORT1, SOX21, SPRR2B, SQSTM1, SSMEM1, STC2, SULT1E1, SUPT20H, SYNJ2BP, TBC1D2B,
TECPR1, TEKT1, TFF1, TGFBRAP1, TGIF1, THNSL2, TIGD6, TIMP1, TINAGL1, TIPE2, TK2, TKTL1, TMED1, TMEM161A, TMEM184B, TNFRSF14, TNPO1, TOB1, TOR4A, TPBG, TRIB3, TTI1, TTLL2, UBE2E3, UHMK1,
UMPS, UPP1, VAMP5, VAX1, WASHC1, WNK1, WNK4, XCL2, XPO6, YARS1, ZBED1, ZBTB14, ZFYVE1, ZHX2, ZNF467, ZNF503, ZSWIM8

Down-regulated or lower (225):
ABCA1, ABCB10, ACOT2, ACOX2, ACSL6, ACTB, ADAM9, AGK, ALG5, ALYREF, AMD1, AMY1C, ANXA2, AP1S1, ARHGEF19, ARL6IP6, ATAD2, ATP5F1C, AZIN1, BTRC, C11ORF48, CACYBP, CASP8, CATSPERT, CAV1,
CAV2, CBLN1, CCN2, CCNC, CCNE2, CCT6A, CCT7, CD151, CDC14B, CDC7, CDCA7, CDH1, CILK1, CIMAP3, CIRBP, CLEC2D, CLN5, CLTRN, CMSS1, COPZ1, COQ3, CORO1C, CRYZL1, CSE1L, CSRP2,
CXCL1, CXCL6, CXCR4, DDX47, DNAJA1, DOCK10, DONSON, DPM1, DPPA4, DPYSL3, DSCC1, DTD2, E2F2, ECD, ECT2, EEF1AKMT1, ELAVL2, ENSA, ERICH1, ETFB, ETFRF1, EXO1, EXOSC9, FADS1, FASN,
FBXO36, FEN1, FGFBP1, FUT4, GALNT13, GBE1, GINS2, GINS4, GJC1, GKAP1, GLRX2, GON7, GPHRB, GPR162, GRIN3A, GTF2H3, H3-3B, H4C12, HEATR3, HMGA2, HNRNPA1, HNRNPA3, HRH3, HSPA1A, HSPA1B,
HSPB1, HSPB9, HSPD1, IDH3A, IGFBP5, ILF3, INO80C, INSIG1, IPO7, ITGA6, JAM2, KCTD16, KIR2DL4, KLK6, KRT18, KRTAP19-1, LBX2, LCP1, LDLRAD3, LILRB1, MAD2L1, MAOA, MAP4, MCM4, MCM7,
MEST, MIR1-1HG, MRPL38, MRPL50, MRTO4, MSH6, MYCBP, NAB1, NAE1, NAP1L1, NASP, NEK1, NF2, NLRP8, NMT2, NUP98, NUS1, ORC5, OXTR, PCYT2, PDE1C, PHLPP2, PLPBP, PLPPR5, PNPT1,
POLE2, POLR1G, PPARG, PPAT, PPIG, PPM1G, PPP1CB, PPP2CA, PPP2R5D, PPP3R1, PRKAR2A, PSMB9, PSMC4, PSMD13, PSME3, PTGES3, PUM3, RAD51AP1, RAN, RANBP6, RBM24, RFC2, RFC3, RFX6, RMI2,
RPL28, RPLP0, RPS15, RPS26, RRM2, RS1, SCD, SCGB1D1, SCGB2A1, SDHAF3, SF3B1, SKP2, SLC15A4, SLC39A13, SLX1B, SNAPC1, SNX5, SORD, SSR3, STUB1, SYNCRIP, TAP2, TEC, TEX44, TGIF1,
TGM2, THOC3, TMEM154, TMEM245, TMEM260, TMTC3, TPM3, TSNAX, TUBB6, UBE2N, UNG, VAPA, VDAC3, VTA1, WDHD1, WEE1, WRNIP1, XAGE2, XCL1, YOD1, ZKSCAN7, ZNF354B, ZNF474, ZNF592, ZW10
